Organism: Mus musculus
Source: Enrichr library Drug Perturbations from GEO
Set type: genes differentially expressed after treatment with a drug or compound
Resource: http://www.ncbi.nlm.nih.gov/geo/

Up-regulated or higher (230):
Syp Rsph1 Ca12 Ubb Clu Agt Bcas1 Mag Pkm Maged2 Hoxd4 Ak3 Aco2 Dgkk Kcne2 Atp5f1b Arl6ip1 Frs2 Lypd1 Hoxc6 Tbca Slc18a3 Rpl10 Acly Nxph2
Gal Gabarapl1 Gm2a Hoxa2 Scn4b Rsad2 Iqsec3 Gcg Ptgis 3110009E18Rik Lcn2 Rhou Enpp2 Apod Hyal1 Stk39 Tuba1b Stip1 Sh3bgrl3 Ifi27 Fth1 Hoxd3 Moxd1 Plin4 Gas6
Plcg2 Ca14 Ndufa6 Cdkn1c Get3 Dusp1 C1qb Alas2 Mt1 Plekhb1 Rps25 Limk1 Rap1gds1 Asah2 Reep5 Wbp2 Fa2h Carhsp1 Thy1 Cox8b Hcar2 Emp1 Arhgdig Tmem179 Atox1
Gypa Tcaf2 Gbx2 Fibp Mien1 Ubb-ps Folr1 Mt3 Erdr1x Timp2 Psap Pglyrp1 Msx1 Rit2 Sdc4 Igfbp2 Grb10 Nefm Ddc Atp6v1f Atp5mf Cd82 Anxa2 Pld1 Calcb
Ecel1 Park7 Snta1 Hoxb5 Tph2 Smim48 Atp1b2 Cd83 Fbxo2 Cox6b1 Ubl3 Xpr1 Fau Mmp15 Serpina3n Cox4i1 Sncg Ndufs6 Cartpt Sult1a1 Csrp1 Ube2l6 Cldn11 Ndrg1 Anxa6
Ckb Cops6 Hoxb4 Vwc2l Slc4a1 Kcnab2 Krt18 Rab31 Endod1 Arpc3 Sst Aqp1 Grhpr Ecrg4 Rps21 Cldn2 Ndufa3 Hoxb2 Ctse Hmgcs1 Hbb-bt Gng4 Trp53inp2 Calml4 Sostdc1
Cplx1 Pth2 Wfdc2 Gpx3 Trmt1 Nmu Ttr Tmem176b C4b Chat Aldh2 Lgals3bp Arhgef4 Uts2 Inmt Vcam1 Ooep Smim12 Lgi3 Uts2b Tulp3 Slc5a7 Clic6 Hoxa5 Tgfbi
Hoxb6 Impact Nsg2 Nckipsd Prph Trem2 Etfb Ahsp Ahi1 Chi3l1 Atp1b1 Rbms3 Vwf Tagln3 Lbp Rpl41 Tmem119 Dlk1 Hoxb7 Cryba2 Necab2 Asic1 Crtac1 Prlr Tmem267
Rpl37a Cyb561 Cabs1 Slit2 Cbln4 Glra1 Spp1 Slc4a2 Rbp1 Abca8a Fdps Atp5if1 Rtn4ip1 Trh Nefh Pde1b Slc6a4 Slc17a6 Stard3nl Ass1 Calca Th Mgp Podxl2 Mif
Pomp Trf Kl Rpl28 Pdha1

Down-regulated or lower (370):
Rnmt, Megf9, Rtn4rl1, Crtc1, Mmp14, Sptssa, Rab11a, Ptpra, Ptprr, Olfm3, Tnpo2, Tmem203, Slc30a6, Abhd17b, Gorab, Camk2d, Gabra6, Crebrf, Lama2, Asf1a, Gpr17, Fut8, Prox1, Siah1a, Stam,
Ttc14, Exph5, Tfap2d, Usp46, Ccl21a, Traf1, Usp24, Coa7, Jmy, Celf1, Kmt5b, Kcnj3, Bcl11a, Msantd1, Mtss1, Wdr13, Sp5, Ca7, Itgav, Plppr4, Ireb2, Kcnk2, Csnk1g1, Clvs1, Rasl10a,
Shisa7, Mad2l1, Hnrnpll, Scx, Lmbr1, Eps8, CCL21C, Prkg1, Rras2, Csrnp3, Cep72, Kat2b, Fhip1b, Zfp711, Polk, H2ac15, Polg2, Nfil3, Srr, Baalc, Rab5a, Ccng2, C78339, Dgke, Wdr37,
Lrrtm3, Sirpa, Ctdspl2, Neurod1, Srpk2, Glud1, Prl2c4, Scn1b, Nrgn, Myef2, Snap91, Pld5, Atad2, Rbm18, Cadm2, Ivns1abp, Mllt10, Foxg1, Opn3, Cep63, Cpsf6, Zic2, Ntn5, Pm20d2, Fam20b,
Trmt9b, Map2, Mkrn3, Bicd1, Kcnmb4, Prkcg, Pcdha10, Yme1l1, Cdc42ep3, Atl2, Jaml, Pcdhgb6, Pygo1, Gabpb1, Snx12, Zbtb38, Jdp2, Fjx1, Esyt2, Negr1, Nr6a1, Rnf141, Prxl2c, Prr14, Gng3,
Gpbp1l1, Hnrnph1, Oxr1, Mettl9, Mex3c, Vps37b, Ppp1cb, Socs2, Tcaf1, Ube2e1, Rab23, Tbr1, Uba3, Cenatac, Slc23a3, Rasa2, Phf8, Ncoa4, Gpr68, Kras, Prl2c3, Tnnt1, Tmem47, Mslnl, C1ql3,
Rif1, Jph1, Zbtb18, Ephx4, Zbtb26, Kcnip4, Fam131a, Nanos1, Pheta1, Mcu, Lsmem1, St13, Cacna1d, Ccne2, Rprd2, Heca, 4930453N24Rik, Rock2, Smap1, Etv1, Samd12, Pou3f3, Nos1, Fam171a1, Or7e177,
Kcnj4, Cspp1, Mplkip, Mef2c, Ube2e3, Zxda, Aatf, St18, Alg10, Id4, Gpam, Dstyk, Rora, Gtpbp8, Ncor1, Setd2, Xk, Snx13, Eed, Slc15a2, Enc1, Chst7, Sbno1, Camk4, Fbrsl1,
Gpm6a, Chm, Pcdh9, Fgf7, Trim23, Pex7, Aqr, Bmi1, Lrp1, Kcna1, Sec23a, Prelid3a, Slc25a16, Nus1, Usp53, Aqp9, Amd2, Rab12, Arpc5l, Zfp385c, Arf6, Chic1, Ifit3, Csf2ra, Capza1,
Ctsl, Chpt1, Tdrd3, Eprs1, Rbm39, Mrpl16, Ttll5, Rsrc2, Eif4b, Pdcd4, Tmem229a, Pard6g, Asrgl1, Cav2, Rprml, Sesn1, Slc12a5, Dact1, Dipk2a, Mblac1, Agtpbp1, Ing3, Cdc37, Rnf112, Lhx1,
Nmnat2, Zfp385b, Crym, Sclt1, Btbd3, Mb21d2, Egr4, Hnrnph3, Ogt, Eps15, Rims1, Ccng1, Myoc, Eid2, Ubp1, Hif1a, Srp54a, Rufy2, Dlx1, Stx1a, Insyn1, Tfb1m, Slitrk1, St3gal2, Zfp24,
Ddit4l, Cox6a2, Zdhhc13, Rnf168, Krt24, Krt12, Senp7, Pcdhgc3, Rassf3, Hspbap1, Rasgrp3, Gpr135, Arih1, Gucy1a1, Chrd, Zbtb7b, Ddx5, Rasgrp1, Spata7, Kcnk10, Zfp930, Dtna, Ebf3, Xpa, Dlgap1,
Maf, Zfp871, Kdsr, Cpeb2, Cdk5rap1, ADSS, Cpeb4, Ninl, Ntn4, Nfkbid, Hnrnpf, Smarcd2, Msantd3, Tmprss7, Ppp1r17, Eml5, Ccdc82, Ptch1, Sh3glb2, Il22ra1, Mid2, Trim61, Itpka, Cep57, Spaca1,
Zc4h2, Elmod1, Syne1, Chic2, Smpd3, Ago2, Celf2, Hivep1, Cnr1, Gabrg2, Rmnd5a, Ccl21b, Cnih3, R3hdm1, Lcor, Gm7609, Gabrb2, Gnpda1, Ppp1cc, Prmt6, Cck, Trpc1, Crtam, Gpr85, Caml,
Cnot6, Map2k6, Pgm2l1, Ddah2, Plekha1, Zfp449, Rhbdl2, Ptpn12, Gabrb1, Kcnh3, Pum2, Spin1, Epb41l2, Eif2ak3, Decr2, Smurf2, Rnf170, Nudt21, Fbxo45, Nup58

Set: nicotinamide riboside 439924 mouse GSE62194 sample 3471
Study: GSE62194
